BRD-K60437668
Homo sapiens, Harmonizome dataset LINCS L1000 CMAP Chemical Perturbation Consensus Signatures

Set type: small molecule perturbation
Association: gene-small molecule associations by differential expression of gene following small molecule perturbation
Measurement: gene expression by L1000 assay

Increased expression (265):
ERBB3, CENPF, GRAP2, DENND1C, CEP250, TPX2, EPB41L2, DNAH6, EIF4G1, FNBP4, DST, MYO6, TPR, KAZN, CLEC4M, CKAP5, TPPP3, PZP, PAQR6, NINL, CYP2D7, SEC62, PLCB4, DOCK9, PPIG,
IK, EPHB3, RUNX3, SNED1, SF3B4, GDF5, LCAT, SDCBP, SOX13, AKAP9, PIP4K2B, KANK2, SYT2, SEC14L1, RDH16, TUBB1, CHERP, ISYNA1, SSB, ANKZF1, PASK, HSP90B2P, TTC3, PPME1, UBXN4,
RANBP2, MAP3K4, PLXND1, TEAD3, ZNF672, MGLL, HSP90AB1, H6PD, MUC5B, AQP5, CELSR1, ZIM2, MPRIP, CTSL, ZNF451, PCDH17, HIP1, KIDINS220, ARAP1, API5, ITGA10, EFHD1, KDM1A, CDC25B, COL11A2,
MAP1B, CFAP74, CCT8, LIG1, DNAI1, ATAT1, GIMAP5, SLC29A2, CPNE7, TEKT2, BGN, PRAF2, KATNIP, ITGB5, NOTCH3, CTNNA1, SGK2, FAM149A, NTS, KCNC3, PABPC1, SIT1, UBL3, STXBP1, GOLGA2P5,
TKTL1, TROAP, APLNR, NFE2L3, DHX9, U2SURP, INPPL1, CELSR2, PPT2, SF3B1, GPC1, SENP6, SPAG8, MAL, RAB6A, TCERG1, KAT6A, APPBP2, TNPO3, ADAM20, SOX10, ABCG1, NLRP2, DOCK6, HAMP,
TDRD12, CD81, DNAH9, PTGIR, GLS2, SDC3, ADARB1, RASSF2, MICAL3, ACAN, STK25, FEZ1, LMTK2, ATP2B2, EIF4H, CCNL2, KDM2A, RAD23A, MCM2, NPEPL1, JAG2, PEX1, DCAF7, DNM1, NOD1,
ICAM3, COLEC11, TJP3, ZFHX3, KLK10, TSPY1, RAB3D, BMX, RNF39, POMT1, TPD52, SLC5A5, MPDZ, ZNF195, STX3, ANKS1A, TPD52L1, SOX2, SLC22A7, MATN1, CASR, MAP1A, MDN1, ATRX, PPFIA4,
TSNAXIP1, LRBA, ILRUN, MAN2B1, TRPV4, AHCYL1, SLC10A1, MSL2, PRP4K, PRODH, DDR2, ELN, CBR1, PCDHA3, SMC3, KMT2A, CWC25, IQSEC1, ST3GAL1, PABPC3, DLX6, ESRRA, NF1, IGF2R, ADGRL1,
CYB5R3, RAD54L2, CHST3, CD2AP, UBXN7, PUM1, ACTN4, SNRNP200, ITPK1, ITGB7, CP, N4BP3, TUBA4B, ESPL1, CCR1, RPGR, OSBPL9, CCT6A, NAGA, CTSD, IFT88, TTLL1, APOL1, GPSM2, KLF3,
CAMKV, ANK3, COL1A1, CYP2C19, USP20, CFAP298, BAZ1A, ASF1B, PRB3, DDX21, DOC2B, FMR1, IGFBP5, CYLD, SF3B2, MS4A1, DNAI2, DHX8, ENO3, USP24, C22orf46P, NSUN5P1, ZAP70, SIN3B, NCKAP1L,
PLA1A, SSRP1, ABCA1, CBS, ZNF507, CNOT6, PEG3, SASH3, AMBRA1, SQSTM1, DHFR, RASA3, UNC93B1, TRIM26, DYSF

Decreased expression (497):
NPY2R MRPL46 C3orf52 MRPS11 TIPIN MCF2L2 ZCCHC4 PNLIPRP2 VSIG10 FAM204A GPR85 NDUFAF5 PKDREJ DPM3 SUV39H2 PSPH PJA1 NXPE3 C10orf88 MSH4 ANKRD7 RFC5 CELA2A METTL2B UQCR10
GAN STEEP1 ADAM3A WDR76 OR2B2 CCDC121 RAD51B CENPQ DHFRP3 PNLIP MTAP DHRS7B SPRYD7 CLDN8 CDH9 EIF5A2 VPS50 MRPL52 CHML CC2D2B ZSCAN5A IL26 WASHC3 COMMD4 OR7E24
DSN1 SLC30A10 ZNF410 PARPBP UTS2 C12orf43 ZNF639 DCK ZNF484 AP5S1 SLC18A1 AIPL1 TIMM8A EMC8 FERRY3 IQCH KNL1 OIP5 OR2J3 THAP9 JUN PPY WDR25 TPH1 FLAD1
CDY1 TSPAN2 HESX1 OMD BPNT1 MORC1 PMCHL1 GCG TAF1B KPNA5 CCDC144A AP4E1 PRPS1L1 GEMIN6 GKN1 CTAGE1 SLC25A31 PGK2 MED27 MBNL3 PNPLA4 CYLC2 RNPS1 ZNF362 PLA2G1B
ANKRD36BP2 TAF13 PCTP INTS3 ZNF157 GPR176 AP4S1 DCAF17 SMIM2 PARP2 CPB1 GOLT1B ITPKA FGF12 FXN CPA1 FAM186A TMC7 THNSL1 ZNF234 ZNF189 CELA2B MAP2K5 HCRTR2 GFER
SNX29P2 GRWD1 POLR3B FCF1 BCAP29 ANKRD1 DTWD1 MRPL20 RPL23AP7 GATC KRT37 RAVER2 ERO1B INSL5 NR5A2 ATOX1 SPINK1 ACTR8 SEC22A ZBTB3 ARL14 LAMA3 CYP7B1 SLC26A3 R3HCC1L
RECQL CGRRF1 ATRAID CIAPIN1 SOX15 ZNF236 MC2R CRYBA2 POU1F1 RAD52 THPO UCN SHCBP1L DSG1 KDM4D ELP5 SNX16 STAG3L4 FBXO4 TAS2R9 FAM135A TARBP2 PRSS1 RNF128 USP46
LIAS GATB UNG FAM174C HS3ST3B1 CCT4 MGAT4C DDO CA4 TSKS MAPKAPK5-AS1 NDUFAF7 EXOSC1 MAGOHB GRPEL1 CYSLTR1 TRPC5 CYP7A1 RBL1 PPP3CC GUF1 GTPBP8 GINS3 HUS1 CINP
TACO1 AP3S2 CFAP68 SYCP1 DECR1 PCDH8 EMC6 SOCS5 PREB B3GALT1 POP7 LINS1 ZBTB6 MMP28 KRT10 ATF1 ST8SIA3 AIMP2 PPP1R2C MGST2 CTRB2 MS4A12 CBLL1 NDUFA9 PKD1L1-AS1
PHF14 RBMXL2 SYTL2 CYP17A1 PSMC3IP GPN1 UQCR11 TMEM208 ASPSCR1 ENTREP2 APTX PLSCR2 HEATR3 TPMT KITLG PCSK1 TMEM115 CYP20A1 R3HCC1 PI15 SATB2 CENPX UPK3A ABRAXAS2 CNOT7
TLL1 HNRNPA3P1 MIS12 CRADD SOCS7 SLC25A17 BMP2 MAGEB3 NDUFAF4 HBS1L EXOG THAP10 DNAJC15 LRRC17 ATP2C1 SLC28A2 PAX4 C1orf174 ZNF493 POP5 GCM2 USH2A RABEPK SPINT3 HHLA2
NDUFAF1 NDUFB4 TEX13A SLC5A4 LRRC2 PDSS2 PRIM1 BMP2K NGRN POLR1F NEK4 MRPS18C KRTAP4-7 VEZT ATP6V0A2 COX6A1 CHRNB4 ZNF674 SMPDL3A NUFIP1 OR2F2 TEX11 EFCAB11 GPR39 ADCY10
ACSM1 SPO11 BRCA2 SMURF2 CEP295 HRH4 B3GALT5 BCS1L ENOX1 NDUFC1 PDE6C C1orf50 KCNV1 RPAIN DDIT3 PDE12 RAG2 PGGT1B TBCCD1 P2RY14 EXO5 TTBK2 ZNF770 CCNE2 MED18
PPP4R4 BBS7 CLEC4A MSX2 CUZD1 COX10 DAD1 TMEM254 ABHD5 MANF TEX12 MAP4K3 TRAPPC13 XPO4 MED7 POLR3G LLPH ATG101 UNC50 PLGRKT NSL1 ROR2 WDR45B ACADM CLCA3P
MRM3 OXLD1 DENR GATA6 EXOC6B ODAM PSORS1C1 CUL5 AUNIP AGBL3 MMP13 CILK1 RNASEH2B CERS6 GPALPP1 FAM13C BBS10 GSC2 TIGAR FPGT ATP5MC2 REEP4 GP5 PLA2G10 DDX4
HOXD13 TIMM13 CST3 H1-0 OR3A2 MOS SBNO1 CHMP6 FLT3 MAK16 YEATS4 GNL3L HERC4 MYO7B BTBD7 PIAS2 MROH9 SUPT7L SLC25A30 LRRC19 CCDC82 GPR22 CHGB CTRC RERGL
EIF4E MCMBP FCGR1A NUP37 ERCC8 TRIP4 AACS ZNF140 CDADC1 PCYT1B MPG IFNA2 CDC40 EGOT CADM1 EOGT SRRD LINC00588 SGCG HEXA-AS1 NAGPA RBM12B CCNT1 APRT KERA
CPLX2 FSCN2 KCNB2 CCNJL AAGAB UTF1 USB1 SNUPN MBTD1 TRPV5 ATP5ME OR11A1 PPEF2 DIO2 LINC01587 VAMP5 ABCA11P FKBP14 METTL1 NME6 ZSCAN12 BAG5 NDUFB2-AS1 IPPK ADGRF1
GDAP2 GLRX2 NALF1 GID4 ZBTB33 BPESC1 AQP8 BMAL2 YOD1 PRKAA2 UGT2A3 SEC61G MKKS KPNA1 IMPG1 STAMBPL1 CNGA3 CENPI LRRTM4 DCXR INS KLHL28 CDH10 KIAA1549L MRPL58
FAS TRMT44 MRPL36 NPVF ZNF518A TRNAU1AP EIF2B1 SPACA1 SCAI ATP8B4 IL18 ZNF780B LINC00474 LSM2 NACA2 TTC33 MTNAP1 ZFX ACOX3 CNTN6 CCL27 PDP1
